estradiol DB00783 human GSE4668 sample 2727
Homo sapiens, Enrichr library Drug Perturbations from GEO

Study: GSE4668
Set type: genes differentially expressed after treatment with a drug or compound
Resource: http://www.ncbi.nlm.nih.gov/geo/

Up-regulated or higher (350):
AARS1 ACAT2 ACLY ACTB ACTG1 ACTN1 ADRM1 AHSA1 ANP32A ANP32B ANP32E ANXA1 ANXA2 ANXA5 AP1S1 AP3S1 ARL6IP1 ARPC1B ASF1B ASPM ASS1 ATAD2 ATP1A1 ATP1B3 ATP5F1A
ATP5F1B ATP5MC3 ATP5MF AURKA B2M BANF1 BASP1 BCAS2 BEX3 BLOC1S5 BUB3 BZW2 CA12 CACYBP CALM2 CAP2 CBX1 CBX3 CCN5 CCNA2 CCNB1 CCNB2 CCND1 CCT2 CCT4
CCT5 CCT7 CDC20 CDCA8 CDK1 CDK2AP1 CDK4 CDKN3 CEBPB CELSR2 CENPU CFL1 CHCHD2 CKAP2 CKS1B CKS2 CMC2 CORO1C COX6C COX8A CSE1L CTCFL CTNNAL1 CTSD CYCS
DBI DCTPP1 DDX21 DDX39A DDX5 DEK DEPTOR DHCR7 DNAJA1 DNAJC2 DNMT1 DUT DYNLL1 DYNLT3 EIF3B EIF4A3 ELOVL2 ELOVL5 ELOVL6 ERH ESPL1 ESYT1 FABP5 FANCI FBL
FDFT1 FDPS FEN1 FHL2 FKBP4 FLNA FOXM1 FTL G6PD GARS1 GET1 GINS1 GINS2 GLO1 GMNN GNAS GPX4 GREB1 GTF3A H1-10 H2AX H2AZ1 H2AZ2 H3-3B HDGF
HIF1A HINT1 HLA-A HMGB1 HMGB2 HMGB3 HMGN2 HMGN3 HNRNPA2B1 HNRNPAB HNRNPH3 HNRNPR HPRT1 HSP90AA1 HSPA5 HSPB1 HSPB8 HSPD1 HSPE1 HSPH1 HYOU1 IARS1 IDI1 IER3 IGFBP4
ILF2 INSIG1 IRAK1 IRS1 JPT1 KIF20A KPNA2 LAPTM4B LDHA LGALS1 LRRC59 LSM3 LSM4 MAD2L1 MAGED1 MAPK6 MCM2 MCM3 MCM6 MCM7 MEA1 MELK MEST MGP MIF
MORF4L1 MORF4L2 MRPL3 MSMO1 MTHFD1 MTHFD2 MYBL1 MYBL2 MYL6 MZT2A NAA50 NASP NBPF15 NCAPG2 NDUFAB1 NDUFB4 NDUFB6 NDUFC2 NDUFS5 NELFCD NHERF1 NME1 NOL11 NOP10 NPY1R
NRAS NRIP1 NUCKS1 NUCLEOLIN NUP107 NUSAP1 OAZ1 OLFM1 PA2G4 PAICS PARK7 PBK PCBP1 PCLAF PCNA PDIA6 PDZK1 PFKP PFN1 PFN2 PGAM1 PGK1 PHB1 PKM PLK1
PLS3 PNP POLE3 POLR2G POMP PPIA PPIF PRC1 PRDX1 PRDX4 PRDX6 PRIM1 PRR11 PRR13 PRSS23 PSMA4 PSMA7 PSMB1 PSMB5 PSMC1 PSMD12 PSMD14 PSMD2 PSMG1 PTBP1
PTGES3 PTMA PTP4A1 PTTG1 RAB31 RAB5IF RACGAP1 RAD51C RAN RANBP1 RAP1A RAP1B RBBP7 RBBP8 RFC3 RFC4 RNASEH2A RPA3 RPN2 RPS23 RRM1 RRM2 RTN4 S100A10 S100A11
SAE1 SCD SEC61B SEM1 SETP4 SFN SFPQ SH3BP5 SIAH2 SLC25A5 SLC38A2 SLC7A5 SLIRP SMC4 SNRNP25 SNRPA SNRPA1 SNRPB SNRPC SNRPD3 SNRPE SNRPF SNRPG SOD1 SRP9
SRSF1 SRSF2 SRSF3 SRSF7 STRAP SUPT16H TAGLN2 TFF1 TFRC TIMP1 TMA7 TMED9 TMEM164 TMEM97 TMSB10 TOMM6 TOP2A TPBG TPD52L1 TPI1 TPM1 TPX2 TRA2B TRIP13 TRMT112
TRMT5 TST TUBA1A TUBA1B TUBA1C TUBB TUBB3 TUBB4B TUBB6 TUBG1 TXN TYMS U2AF1 UBE2C UBE2S UNG UQCR10 UQCRFS1 UQCRQ USP1 XPOT XRCC5 YBX1 YWHAQ ZWINT

Down-regulated or lower (250):
ABCC5, ABHD11, ACKR3, ACSL3, ANXA9, AOPEP, APEX1, APOD, APPBP2, ATP1B1, ATP5F1C, ATP5MC2, ATP6V0E1, ATP6V1G1, ATP9A, BAG3, BAMBI, BCAS3, BTF3, BTG1, CAMK2N1, CAMLG, CAPNS1, CAPRIN1, CCNG2,
CCNI, CD24, CD47, CD9, CDC50A, CDK5RAP3, CDKN1A, CERS2, CIRBP, CLDN3, CLU, CORO1B, COX7A2, COX7A2L, COX7C, COXFA4, CRABP2, CRIP2, CSTA, CTSH, CUTA, CYB5R1, CYBA, DDIT4, DKK1,
DSTN, ECH1, EEF1A2, EEF1D, EEF1G, EEF2, EFEMP1, EIF3CL, EIF3D, EIF3E, EIF3G, EIF3H, EIF3L, EIF4A2, EIF4B, ENO1, ERP29, ETFA, EVL, FAU, FBP1, FIS1, GABARAP, GATA3, GPER1,
GRN, GSTM3, GUSB, GYG1, H2AC19, H2AC25, H2AC6, H2BC12, H2BC12L, H2BC21, H2BC5, HEBP1, HIGD2A, HILPDA, HNRNPA1P10, ID2, IER2, IFT122, IMPDH2, ITM2B, JUP, KCNJ8, KDM5B, KRT18, KRT19,
KRT8, LDOC1, LETMD1, LGALS3, LRP10, LTA4H, MAGED2, MARCKSL1, MB, MCCC2, MEAF6, MFSD1, MLPH, MOAP1, MYO6, NACA, NAT1, NCOA3, NCOA4, NDUFB5, NFKBIA, NME3, NONO, NOP53, NPDC1,
NQO1, NR2F2, NRCAM, NSA2, PABPC1, PABPC3, PCMTD2, PFDN5, PIEZO1, PIGP, PIK3R3, PLK2, PLSCR3, PMPCB, PPT1, PRSS8, PSMB4, PTTG1IP, QARS, R3HDM2, RAB25, RBL2, REEP5, RHOB, RHOC,
RLIM, RPL10A, RPL11, RPL12, RPL13, RPL13A, RPL13AP6, RPL14, RPL15, RPL17, RPL18, RPL18AP3, RPL19, RPL22, RPL23A, RPL24, RPL27, RPL27A, RPL28, RPL29, RPL3, RPL30, RPL32, RPL34, RPL35,
RPL36, RPL37, RPL5, RPL6, RPL7A, RPL8, RPL9, RPLP0, RPS11, RPS12, RPS13, RPS14P3, RPS15, RPS15A, RPS16, RPS18, RPS19, RPS20, RPS27A, RPS27L, RPS28, RPS29, RPS3A, RPS5, RPS6,
RPS7, RPS8, RPS9, RPSA, RSL24D1, RTL8C, RXRA, SDC4, SELENBP1, SEMA4C, SGCG, SH3YL1, SLC24A3, SLC25A6, SLC35A1, SLC38A1, SLC39A6, SNHG32, SPANXA1, SPANXC, SPATA20, SPDEF, SSR2, STC2, SYNGR2,
TACSTD2, TBC1D9, TCEAL1, TKT, TM7SF2, TMEM59, TOB1, TOM1L1, TOMM20, TSC22D1, TUFT1, TXNIP, TXNL1, UBA52, UCP2, UGT1A10, UGT1A4, UQCRB, VAMP8, VPS28, VPS51, YPEL5, ZDHHC7, ZMIZ1, ZNF217
